# BA-06-GI09_0.1uM

Organism: Homo sapiens
Source: Harmonizome dataset NIBR DRUG-seq U2OS MoA Box Gene Expression Profiles
Set type: drug perturbation
Association: gene-drug perturbation associations by differential expression of gene following drug perturbation
Measurement: gene expression by RNA-seq

Dose=0.1uM, 1-(3-Pyridin-3-ylisoxazol-5-YL)methanamine, Cytochrome P450 CYP2A6 Inhibitors targeting CYP2A6 (Novartis, 11993865)

Decreased expression (7):
PHF5A, RNF25, ARF1, TPTEP2-CSNK1E, TGFB1I1, NYNRIN, INO80E

Link: https://pubchem.ncbi.nlm.nih.gov/compound/11993865
